# napelline-4486

Organism: Homo sapiens
Source: Harmonizome dataset CMAP Signatures of Differentially Expressed Genes for Small Molecules
Set type: small molecule perturbation
Association: gene-small molecule associations by differential expression of gene following small molecule perturbation
Measurement: gene expression by microarray

Increased expression (99):
ARHGEF15, FHL3, CD34, MAGEA12, NLE1, GRIP2, PPP4R4, KEL, BMP2, ITGA7, FGF4, WDR59, DSTYK, WIZ, C11orf21, GNL3L, CDK13, CACNB2, ANGPTL2, KIAA0319L, CAMK2B, ETV1, PRKAR1B, TIMP3, IL1A,
EPHA5, GNL3LP1, CHN2, KCNK5, GRIK5, RABGAP1, IGSF6, ITGB6, ALDOB, SUZ12P1, CACNG1, STOML1, DMPK, FSCN3, TNPO2, ZFP36L2, SEMA7A, RAB40AL, CLTA, FGF5, TACC1, DCN, TFDP3, CD40, REEP1,
KLHL25, ICOSLG, NOVA2, DGCR2, RAB6A, LAMC3, CAMK1G, ICA1, PTCRA, MINDY2, SFTPB, SNRPN, AGGF1, PDLIM5, RARA, NRP2, ACE2, UBE2I, LRP2, ITGB1BP2, TBC1D2, SYDE1, TMPRSS15, SBNO1, CSF1,
AAGAB, BTG2, GLB1L, FUT6, DHRS9, CHRNA6, SERPINB13, APC2, KCNJ15, PIK3CD, PIP5K1A, SLC6A11, EGR2, ANGPTL4, UBA6, EPN1, TCP10L3, RUNDC3A, MVB12B, RGS5, CLSTN3, ARHGEF17, ATXN2L, ECE1

Decreased expression (98):
- FAM204A (family with sequence similarity 204 member A)
- H4C3 (H4 clustered histone 3)
- SLC25A23 (solute carrier family 25 member 23)
- CALCOCO1 (calcium binding and coiled-coil domain 1)
- VPS33A (VPS33A core subunit of CORVET and HOPS complexes)
- AAAS (aladin WD repeat nucleoporin)
- MDFI (MyoD family inhibitor)
- DOC2A (double C2 domain alpha)
- ZNF37BP (zinc finger protein 37B, pseudogene)
- ADGRB2 (adhesion G protein-coupled receptor B2)
- CCDC106 (coiled-coil domain containing 106)
- FAIM (Fas apoptotic inhibitory molecule)
- ZNF816 (zinc finger protein 816)
- H3C3 (H3 clustered histone 3)
- ALKBH4 (alkB homolog 4, lysine demethylase)
- CD82 (CD82 molecule)
- PID1 (phosphotyrosine interaction domain containing 1)
- FBRS (fibrosin)
- FBXO2 (F-box protein 2)
- DCAF17 (DDB1 and CUL4 associated factor 17)
- PLEKHA6 (pleckstrin homology domain containing A6)
- BSPRY (B-box and SPRY domain containing)
- CDHR2 (cadherin related family member 2)
- SERTAD3 (SERTA domain containing 3)
- DNAJC28 (DnaJ heat shock protein family (Hsp40) member C28)
- OR7E47P (olfactory receptor family 7 subfamily E member 47 pseudogene)
- TRABD (TraB domain containing)
- SLC46A3 (solute carrier family 46 member 3)
- LRRK1 (leucine rich repeat kinase 1)
- PCDHA9 (protocadherin alpha 9)
- PTPRE (protein tyrosine phosphatase receptor type E)
- SELL (selectin L)
- NOC4L (nucleolar complex associated 4 homolog)
- XAB2 (XPA binding protein 2)
- LY86 (lymphocyte antigen 86)
- TIGD6 (tigger transposable element derived 6)
- BICC1 (BicC family RNA binding protein 1)
- DPF3 (double PHD fingers 3)
- ZNF668 (zinc finger protein 668)
- CIAO3 (cytosolic iron-sulfur assembly component 3)
- BTF3P12 (basic transcription factor 3 pseudogene 12)
- STON1 (stonin 1)
- RPP25 (ribonuclease P/MRP subunit p25)
- CBX8 (chromobox 8)
- SPATA2L (spermatogenesis associated 2 like)
- MNX1 (motor neuron and pancreas homeobox 1)
- ANXA2P1 (annexin A2 pseudogene 1)
- SLC25A21 (solute carrier family 25 member 21)
- LMTK1 (lemur tail kinase 1)
- MAP3K20 (mitogen-activated protein kinase kinase kinase 20)
- ACBD4 (acyl-CoA binding domain containing 4)
- CEBPA (CCAAT enhancer binding protein alpha)
- ATG10 (autophagy related 10)
- PLEKHF1 (pleckstrin homology and FYVE domain containing 1)
- DNAJA4 (DnaJ heat shock protein family (Hsp40) member A4)
- ZDHHC14 (zDHHC palmitoyltransferase 14)
- OR1D2 (olfactory receptor family 1 subfamily D member 2)
- MMP2 (matrix metallopeptidase 2)
- PIGZ (phosphatidylinositol glycan anchor biosynthesis class Z (Gwada blood group))
- ACADS (acyl-CoA dehydrogenase short chain)
- AADAC (arylacetamide deacetylase)
- H2BC14 (H2B clustered histone 14)
- ATP6V1G2 (ATPase H+ transporting V1 subunit G2)
- ZNF573 (zinc finger protein 573)
- IFI6 (interferon alpha inducible protein 6)
- HOXA4 (homeobox A4)
- MGAT4A (alpha-1,3-mannosyl-glycoprotein 4-beta-N-acetylglucosaminyltransferase A)
- CA5BP1 (carbonic anhydrase 5B pseudogene 1)
- GNG7 (G protein subunit gamma 7)
- WDR25 (WD repeat domain 25)
- B3GNT4 (UDP-GlcNAc:betaGal beta-1,3-N-acetylglucosaminyltransferase 4)
- BEX1 (brain expressed X-linked 1)
- LOC202181
- INO80D (INO80 complex subunit D)
- KLHL36 (kelch like family member 36)
- HOXA2 (homeobox A2)
- UAP1L1 (UDP-N-acetylglucosamine pyrophosphorylase 1 like 1)
- FKBP5 (FKBP prolyl isomerase 5)
- CD101 (CD101 molecule)
- BCL11B (BCL11 transcription factor B)
- RNF25 (ring finger protein 25)
- HSD17B8 (hydroxysteroid 17-beta dehydrogenase 8)
- MVP (major vault protein)
- MFAP2 (microfibril associated protein 2)
- KIAA0232 (KIAA0232)
- POLL (DNA polymerase lambda)
- CCL27 (C-C motif chemokine ligand 27)
- SCN9A (sodium voltage-gated channel alpha subunit 9)
- ATAD5 (ATPase family AAA domain containing 5)
- FANCE (FA complementation group E)
- ZNF134 (zinc finger protein 134)
- TNRC6B (trinucleotide repeat containing adaptor 6B)
- PAK3 (p21 (RAC1) activated kinase 3)
- AURKC (aurora kinase C)
- EGF (epidermal growth factor)
- FKBP10 (FKBP prolyl isomerase 10)
- CAMKMT (calmodulin-lysine N-methyltransferase)
- ITPKA (inositol-trisphosphate 3-kinase A)
